Organism: Homo sapiens
Source: Harmonizome dataset LINCS L1000 CMAP Signatures of Differentially Expressed Genes for Small Molecules
Set type: small molecule perturbation
Association: gene-small molecule associations by differential expression of gene following small molecule perturbation
Measurement: gene expression by L1000 assay

Increased expression (87):
1060P11.3, ABAT, ARHGAP29, BAMBI, BRD4, CADM1, CCDC85B, CCDC92, CCN2, CDKN1A, CELF2, CLIC5, CTH, DAPK1, DNAJC6, DST, EDNRB, ENAH, ENPP1, ETV5, FAM50A, FBXW7, FOLR1, FYN, FZD7,
GPR37, GRB14, GSDME, H1-2, H2AC6, H2BC21, H2BC4, H2BC8, H4C8, HBEGF, HSPA2, IER5, IFI6, IKZF1, IL13RA2, INSR, ITGA6, JARID2, KIF5C, KPNA2, LUC7L3, MACF1, MARCHF3, MCAM, MCOLN1,
MFAP5, MMP1, MMP10, MTUS1, MYO1B, NCAM1, NDNF, NMT2, NR4A2, ODC1, PCDH17, PCDH9, PEG10, PIP5K1B, PKN2, PLK2, POLG2, PPP1R13B, PTPN6, RAPGEF2, RBP1, RCBTB2, RPL31, RSRP1, SAT1,
SCG5, SERINC5, SLC31A2, STK3, STXBP1, TEX2, TPST2, TUBB2B, UBE2S, WIPI1, ZFP36, ZMAT3

Decreased expression (120):
EFEMP1, AKR1C3, TPBG, TGFBI, IGFBP3, NREP, EAPP, CSTA, ST14, MOCOS, ELOVL6, CFD, NIBAN1, IGFBP5, PRIM1, CCND2, TFPI2, MCM2, IGFBP6, RAB25, PLAAT4, MRPS2, KRT15, C1S, SHMT2,
S100A2, MAPK13, S100A7, VCAN, MCM6, HSPB1, ALDH1A1, KRT19, LIPA, CA12, SDC1, TSEN2, HMGCS2, TMEM97, PCLAF, ALOX5AP, TNFAIP6, KCNJ15, EIF1AY, JADE2, IL1B, PXMP2, AKR1C2, MFAP4, SEL1L3,
TP63, PSMB8, WFDC2, S100A4, GALNT12, CYB5A, CXCL8, CLEC2B, CALML3, UGT2A3, HMGA2, CRYBG1, FEZ2, ITM2A, ANPEP, LTBP1, SOX11, DENND2D, PLAC8, ALDH3A2, LGALS2, SERPINB2, ALDH3A1, SPDEF, ATP9A,
MYBL2, TRIM16, WNT5A, CCNB2, TFPI, SPINT1, AQP3, MCM5, MLLT11, COL1A2, AKR1C1, COL4A2, MCM3, PTGS2, TACSTD2, MGST2, SPRR1A, KRT8, KRT18, LPGAT1, C3, SLURP1, TSC22D1, ADGRG1, UGT2B28,
SORBS3, CXCL14, FOXF2, IL7R, DHRS3, ABCC3, NMI, FCGBP, IKBKE, GALNT14, HOXB7, LOX, KYNU, ADIRF, PDZK1IP1, SLC27A2, TFF3, COCH, OLFM4, CD99

Set: BRD-K64890080_BI-2536_PC3_24_h_3.33_um
